Gene set: pramocaine-4368
Species: Homo sapiens
Database: Harmonizome dataset CMAP Signatures of Differentially Expressed Genes for Small Molecules
Set type: small molecule perturbation
Association: gene-small molecule associations by differential expression of gene following small molecule perturbation
Measurement: gene expression by microarray

Increased expression (96):
A4GNT, ADORA3, AP1S1, ARHGEF2, ART1, ASMT, BARX2, BAX, BICDL1, CAMK2B, CCDC177, CD1C, CD3E, CD47, CD53, CDC42BPA, CDH6, COL2A1, COL9A3, COX6A2, CSTF2T, CTIF, CYP26B1, DUSP9, EGF,
EHD2, EIF3F, ETV5, FBXL7, FGF18, FHL1, FRMD1, FST, FUT6, FYB1, GNG13, GPR15, GZMK, HCN2, HIC2, HIRA, HROB, ICOSLG, IFT54, INHBA, ITIH3, JPT2, KCNH2, KCNIP1, KRT8,
LEPR, LGALS8, LIMK1, LLGL1, LMNB1, LOC79999, LRRC37BP1, LRRFIP1, LTB4R, LY9, MAN2A2, MGAT3, MLXIP, MOB3B, MST1, MXD4, NOS1AP, NOX5, OR3A3, OVOL1, PAX3, PCDHGA8, PCSK6, PLA2G6, PLEKHF1,
PPP3R1, PRKCB, PTPRJ, RAB6B, RASAL2, RIMS1, RPGRIP1, RTEL1, S100B, SIGLEC7, SLC22A6, SLCO2A1, SSX3, SYN2, TAGLN3, TP63, TRBC1, TRPM3, UCHL1, USP2, ZC3H13

Decreased expression (99):
CHML, AGPAT3, DNM3, GRAMD1C, PODNL1, FLJ22184, STAG3L4, RNASEH2B, GAS2, TTC33, FSTL1, ERCC2, ZNF35, BBS10, ROBO3, HOXB2, BTBD8, PMCH, CGA, ZSWIM1, STON1, AKAP12, RUSC2, CLSTN2, PLXNB3,
TMEM242, SCARA3, CCDC121, TBC1D2, SIGLEC15, FGF23, KIF13A, ALPK1, IQSEC2, CNTFR, KCNK5, RNF125, ARHGDIB, WFDC2, NXPE3, LMO2, VIM, ZNF37BP, TMSB15B, GSTA4, PRR4, IPO8, SAYSD1, C8ORF60, GCNT2,
EFNA3, PDE6B, GAMT, CLGN, PIGL, SERPINB5, SERPINA5, STIM1, CSF1R, L2HGDH, PGM1, FGF13, PGGHG, RFXAP, SMARCD3, DNAI7, DNAJA4, POLM, BLNK, S100A7, ANP32A-IT1, PCOTH, RPAP1, HIVEP3, IRF1,
IFI27, EGFL7, PLEKHO2, PCDHB8, NPIPB15, ONECUT2, DNAJC28, PICK1, NPIPB3, GPRC5D, B3GNT3, KRT24, HOXC10, CDC42EP1, CSTA, MAP3K1, LOC100286895, STX1A, FKRP, IQCC, AMT, SERPINF1, GALK1, ARHGAP4
